Organism: Rattus norvegicus
Source: Enrichr library DrugMatrix
Set type: genes differentially expressed in rat or human cells and tissues after a compound
Resource: https://ntp.niehs.nih.gov/drugmatrix/

Up-regulated or higher (330):
Akr7a3, Acadvl, Snrpel1, Atp5po, Tacr1, Pcbp1, Snx2, Hpn, Hmgcs1, Psma2, Ebp, Aadat, Cyb5a, Aox1, Slc10a1, Nqo1, Srsf5, Nlgn2, Prph, Slc37a4, Cd302, Slc16a1, Cbs, LOC498277, Mrps12,
Gstt3, Park7, Anpep, Dus1l, Ddx6, Ehhadh, Rab5if, Amacr, Mrpl17, Apoa2, Aasdhppt, Gys2, Tmem147, Prodh2, Cela1, Cpq, Cops6, Tsen34, Trappc1, Rraga, Atp5mc3, Bsg, Ptpn11, Ctsd, Ier2,
Nr1i2, Ybx1, C1qbp, Rida, A2m, Gne, Mrps23, Atp6v1c1, Gfm1, Lurap1l, Srsf11, Avpr1a, Dazap1, Fah, Atp5f1d, Mif, Anp32a, HIAT1, Ahcy, Bkgd, Acat1, Ces1e, Serpina7, Foxa3, Sec11a,
Psmc1, Cox7a2l, Mrpl10, Cr1l, Sult1a1, Gphra, Cox5a, Pgrmc1, Plbd2, Cdk11bl1, Puf60, Hnrnpk, Taldo1, Tmem256, Psmg1, Ctsc, Rpl12, Cpt2, Chpt1, Gadd45a, Dynll1, Ca3, Atp5mc1, Ephx1, Ces1c,
Rps8, Fmo1, Serpina3c, Tmt1a, Tram1, Gckr, Snw1, Hibadh, Hprt1, As3mt, Hmga2, Snrpb, Hacl1, Sephs2, LOC679725, Agt, Haao, Sdhd, Hhex, Rpsa, Retsat, Aifm1, Eef1b2, H1f0, Ccna2,
Reep6, Glyatl2, Arg1, Acsm2, Dio1, Dusp7, Ybx3, Sdcbp, Osgin1, Adi1, Ugt2b15, Arl1, Cyp2e1, Nptxr, Cfi, Pcsk7, Stard7, Sult1b1, Ubqln1, Apoe, Ddc, Serp1, Psma1, Pon1, Hp,
Ccs, Prdx1, Arid2, Calm2, Eif5, RGD1561181, Exosc5, Apcs, Dram2, LOC685548, Hspe1, Alas2, Psmb7, Hadh, Ak2, Hmgb2, Mrfap1, Prr14l, Stat3, Atp5pb, Dnajc9, Mgmt, Cdo1, Tpt1, Spc24,
Fmo3, Ebpl, Akr1d1, Perp, Scn4a, Dusp2, Gstm1, Hnrnpf, Ldha, Adh1c, Hao2, Cycs, Clta, Nrep, Havcr1, Rpl10a, Apoa1, Pfkfb1, Rbm8a, Pabir1, Mdh2, Hnrnpa1, Orm1, Hsd17b12, Plpp3,
Etfb, C4bpb, Stmn1, Dpys, Pgam1, Paics, Ywhah, Alb, Clpx, Cpt1a, Suclg1, Ube2b, Klf9, Ethe1, Plpp2, Timm13, Serpina3m, Slc2a2, Rpl6, Kynu, Fabp7, Acox2, Hmgn3, CES5, Snx5,
Bcas2, Slc27a2, Enpp2, Proc, Slc25a3, Vmp1, Csad, Lrpap1, Tubb4b, Apoc1, Cxxc5, Lcat, Atp2b1, Atp5f1a, Cert1, Ugdh, Pgm1, Nop9, Cyp17a1, Kcna2, Dlat, Rdh16, Rpl29, Ndufs7, Rnpc3,
UGT1A6, Calm3, Cyp3a18, Mmp2, Selenoi, Cyp3a23-3a1, Ptgis, Npm1, Chst10, Mgat3, C4bpa, Fbxo9, RGD1563521, Ldhal1, Nop10, Uqcrh, Lyplal1, Enpp3, Gars1, Afg3l2, Fgb, Arf5, Pigr, Idi1, Il1rap,
Pbld1, Cyp1a2, Rhot1, Emc3, Tpm4, Zfand6, Clu, Hsd3b7, Gck, Dhrs1, Gtf2h5, Nr1h4, Micos10, Tmem150a, Hmgn1, Vdac2, Tmem176a, Fh, Rhoa, Chka, Rack1, Pecr, Decr1, Popdc2, Glul,
Banf1, Pcca, Fads1, Cd63, Pgk1, Rps3a, Pdia3, Hadhb, Smim14, Nme1, Sparc, Selenop, Tsku, Inhbe, Cth, Tm4sf4, Cdk1, Pnpla2, Rps5, Cyp51, Crot, Cideb, Cp, Cdc42, Clcn1,
Tardbp, Acsl5, Ndufa10l1, Apoo, Dctpp1

Down-regulated or lower (270):
Abcb11, Abcc6, Abhd8, Abi1, Acaa2, Acadl, Acadm, Acly, Acox1, Acp2, Acsl4, Acss2, Adtrp, Auh, Agpat2, Akr1c14, Alcam, Aldh3a2, Amfr, Ankrd13c, Apoa5, Arap1, Asic3, Tat, Atp1b1,
Azgp1, Baat, Bckdhb, C13h1orf115, C17h6orf62-ps1, C1qa, C1qc, C2, Carhsp1, Cavin3, Ccl6, Ccz1, Cd74, Cdc50a, Cdh17, Cdipt, Chmp5, Churc1, Cisd1, Cisd3, Ckap5, Cmbl, Cmpk1, Cmtr1, Col18a1,
Comt, Cope, Cops4, Cops9, Cox7b, Cpb2, Creld2, Csrp1, Ctsf, Ctsh, Cul3, Cxcl12, Cyp2a2, Cyp2c11, Cyp2c22, Cyp2c6, Cyp2f4, Cyp7a1, Dab2ip, Dcxr, Ddx54, Depp1, Derl1, Dgat2, Dhtkd1,
Diaph1, Dlc1, Dmgdh, Dnase1l3, Ei24, Eif4g2, Enpep, Erlin1, F5, Fabp1, Fasn, Fdft1, Fetub, Fmc1, Fmo5, Fndc3a, Ftcd, Fth1, G0s2, G6pc1, Gbe1, Gc, Ghdc, Gls2, Gnmt,
Gnpnat1, Grhpr, Gsap, Gsta2, Gsta3, Herpud1, Hnrnpm, Hrg, Hsd17b6, HSD3B, Hspa8, Hspb8, Iah1, Ibsp, Icam1, Insig2, Irak1, Isca2, Itih3, Itih4, Itm2c, Jtb, Kank1, Kat2b, Katnbl1,
Kcne2, Kdelr2, Pnp, Kmo, Kmt2b, Lamp1, Lamtor1, Lamtor2, LOC100125365, LOC120101643, Ltap1, Macrod1, Macroh2a1, Manf, Map2k5, Map4k3, Marchf6, Mat1a, Mavs, Mbl1, Mgat4b, Mgst1, Mogs, Mpc1, Mpnd,
Mrpl32, Mrpl52, Mrps5, Mrps7, Mst1, Myh9, Ndufb11, Ndufb8, Necap1, Nipsnap1, Nit2, Nnt, Notch2, Nr0b2, Nsdhl, Oaf, Os9, Pacc1, Pah, Papss2, Pck1, Pdia5, Pemt, Pex5, Pgap6,
Phb2, Phlda3, Pklr, Ppa1, Ppp1r3c, Prl3a1, Prodh1, Psma4, Psme1, Psme4, Pttg1ip, R3hdm2, Rab11a, Rab17, Rarres2, Rbis, Rbp1, Rbpms2, Rcbtb2, RGD1309362, RGD1564906, RGD1565157, RGD1565889, Rmi1, Rnf181,
Rnf19a, Rpl39, Rps15, Rps17, Rps19, Rps20, Rps6, Sar1b, Sc5d, Sdhb, Serbp1, Serf2, Serpina10, Serpind1, Serping1, Shmt2, Slc19a2, Slc22a7, Slc25a25, Slco2b1, Smpd1, Sod2, Spcs3, Spp2, Srd5a1,
Ssna1, Ssx2ip, St3gal6, Stac3, Stag1, Stard10, Stt3b, Sub1, Sult1e1, Sumo3, Tbca, Tgm2, Tgoln2, Timm8a1, Tln2, Tm9sf2, Tmed10, Tmed7, Tmed9, Tmem14c, Tmem205, Tmem50a, Tmpo, Ttn, Txn1,
Txndc15, Tyrobp, Ubl3, Ufsp2, Uqcrc2, Urah, Urod, Use1, Uso1, Vegfa, Vps25, Vtn, Wbp2, Xpc, Xpo7, Yipf5, Zfp36l1, Zfp36l2, Zfyve21, Znrf1

Gene set: Testosterone-375 mg/kg in CMC-Rat-Liver-1d
